Organism: Homo sapiens
Source: Enrichr library L1000 Kinase and GPCR Perturbations
Set type: genes differentially expressed after knockdown, knockout, mutation or overexpression of the named gene
Resource: https://clue.io/

Up-regulated or higher (300):
ACADVL, ACKR2, ADAM29, ADAM5, ADAMTSL2, ADGRB3, AFDN, AGFG2, AGRP, ALX3, ANKMY1, ANKS1B, AQP2, AQP6, ARHGEF12, ASB4, ATF7IP, ATP8B3, ATXN3, AVP, AVPR1A, BACE2, BIN3-IT1, BOK, BSG,
BTC, C5AR2, CABP2, CACNA1E, CACNA1G, CASR, CCDC144A, CCDC181, CCDC40, CDK5R1, CDKL2, CELA3B, CEP41, CHRNA3, CHRNA4, CHRNA6, CHRNB4, CIB2, CMKLR2, CNNM2, COL4A3, COL4A4, CPE, CRABP1, CRHR1,
CRYBA1, CUL7, CYP2R1, DDR1-DT, DENND1B, DIAPH2-AS1, DISC1, DLGAP1, DLGAP4, DLX6, DMC1, DNAAF8, DNAJB6, DOCK6, DRICH1, DUX4L8, DYRK1A, EDA, EFCC1, EPHA5, ERICH1, ETV6, EXOSC4, FAM204A, FAM20B,
FARS2, FBXW10B, FGF16, FILIP1L, FKBP4, FLJ13224, FLJ21369, FOXB1, FSCN2, GABARAPL3, GLRA3, GOLGA6A, GP6, GPR12, GPR135, GPR25, GPR45, GPX5, GRK4, GTPBP1, H1-1, H3-4, H4C7, HCG26, HCG9,
HDGFL3, HIC1, HOXA3, HOXB8, HOXD3, HOXD9, HS3ST3B1, HS6ST1, HTR1D, HTR7P1, IDH1, IFNA6, IFNW1, IGSF9B, IL12B, IL23A, INS, INVS, IRS4, ITGB1, KCNA10, KCNC2, KCNJ5, KCNK1, KIF25-AS1,
KIF26B, KIF2A, KLHL29, KMT2D, KRT8, KRTAP2-4, KRTAP5-9, KSR1, KXD1, LCOR, LHCGR, LINC03124, LOC100129648, LOC100130741, LOC100287483, LOC100507164, LOC647070, LOC730227, LZTS1, MAGEB3, MAGEL2, MAP3K9, MAPK4, MBL1P, MC2R,
MC3R, MCF2, MCOLN3, MGAT5, MOS, MPIG6B, MPL, MRPL13, MTMR10, MTNR1A, MTNR1B, MTRF1L, MUS81, MUSK, MYH15, NDUFA13, NDUFB7, NECTIN1, NFKB2, NOVA2, NOX3, NPFFR1, NPHP1, NPHP4, NPR2,
NPTX2, NPVF, NPY2R, NR5A1, NRG2, NRP2, NSUN7, NTN1, NTN3, ONECUT1, OPN1SW, OPRM1, OR1E1, OR1F2P, OR2F2, OR2H1, OR2J2, OR2S2, OR7A10, OR7E19P, OR7E24, OTOF, PBOV1, PBRM1, PCDHA5,
PCDHB12, PCDHB6, PCDHB8, PCDHGA8, PCDHGB5, PCNX1, PCYT1B, PDE12, PDE3A, PDE4C, PDX1, PFN1, PHF24, PHF3, PHF7, PHLDB1, PIK3R3, PIWIL1, PKNOX1, PLA2R1, POFUT2, PPM1A, PPY2P, PRAF2, PRDM8,
PRKCQ, PRKN, PRO2964, PRPS1L1, PRY, RAB28, RASAL2, RBM26, RBMXL2, RFX3, RGS6, RPA4, RPL5, RPS12, RPS17, RPS3A, RTEL1, S1PR2, SAFB, SARS1, SBNO1, SEMA3D, SHH, SHOX, SIRT4,
SIX6, SKIL, SLC25A42, SLC34A1, SLC38A1, SLC6A2, SNAPC3, SNX29, SOX15, SPATA6L, SPIN2A, SPTLC3, STK3, STRN3, SUGP1, TACR1, TAPT1, TIMP1, TLR4, TMC7, TMOD2, TNPO2, TNR, TPSD1, TRPC3,
TRPV5, UBR2, ULK4, UNC5C, URB1, VAMP4, VENTXP1, WDR25, WHRN, XCR1, XIAP, ZIM2, ZMYM5, ZNF155, ZNF224, ZNF3, ZNF460, ZNF518A, ZNF614, ZNF695, ZNF749, ZNF771, ZNF780B, ZNF79, ZPR1P1

Down-regulated or lower (300):
ZNF696, ACTR2, ERI3, OPRD1, OGG1, BTN1A1, TNK2, RAB7A, TRIM14, ZNF335, PKP3, PHLPP2, ANGEL2, AKAP6, WDR5B, DDO, JADE2, RAD54L2, SRCAP, VIPR2, TTC31, LINC00474, RASSF7, CDC25C, RPS27,
HIF1AN, SLC5A5, NDUFAF5, MED8, CRY2, DGCR2, RNF40, TSR2, MSRB1, NIPAL3, KCNK13, RUSF1, ABCC8, HNRNPU, LUC7L2, GLB1L, HGH1, CCHCR1, PTPN18, PTGS2, TEX261, TULP2, ZMYM4, RASA3, MON1B,
RPL22, CRYGC, CTPS2, KREMEN2, SLC22A2, HNF1A, KCNH1, PEX14, OAZ3, HTR3B, RAB3D, DGKQ, SETD3, CDC40, MTMR14, FAM66D, IL22, LOC441601, TIAL1, DAB1, RPS27A, STIL, SLC19A1, RGS11, ERCC6L,
TMPRSS6, SLC16A5, TPRA1, AGER, SYNGR1, TAAR2, PRAMEF10, INTS14, POLD1, CCT5, KRT23, RPS10, LOC100134713, LAT2, KIR2DS5, KIR2DS2, AQR, AFG2B, GM2A, GABRG3, SLC28A1, ASB7, SLC12A4, ZFTRAF1, MTHFS,
LIMD1, EIF2AK2, VPS4A, CD22, SORBS1, NACA4P, XPO4, UBE2L3, RAVER2, ZNF16, INF2, SMYD5, WNT6, ARFRP1, OPA1, VRK3, SF3A3, FBXL8, TUBA1B, C13ORF41, HTR6, BRSK2, GPATCH3, TAB1, C2CD5,
GABRR2, PDPK1, ETFB, FLOT2, TRIM3, SLC25A22, PRORP, SLC66A3, ATXN7L1, ATP6V0A1, GPR37L1, TUBGCP4, HERC2P3, SLC2A9, WNT16, LOC282997, FN3KRP, FAM131B, ARK2N, HPS6, TMEM121, POP1, TCEAL4, PLIN2, OXA1L,
H3C12, KIR2DL1, TMEM222, SLC49A3, MAT2A, DHX8, PRDM11, PIK3C3, RPUSD2, PGM5, SMAD9, CLDN11, GAPDH, SLC68A1, ANKHD1, ARHGAP1, APOOL, RHBDL1, GRIN2B, RPL19, THRA, ZNF280A, PDPR, TRIM26, BTRC,
SIRT6, PKD2L1, PRMT8, LLPH, HOXC13, U2AF2, FBXL18, LINC01711, OR7A17, TAFAZZIN, INPP5B, GPD2, YJU2, LSM14B, SHMT1, CMA1, STAG2, CIITA, E2F1, RBM23, OR7C2, FAT1, ASIC4, LIM2, LMAN1L,
RPL32, GPATCH4, DNAH2, RPL23A, COLQ, ADCK2, ACAA2, KRT19P2, NRF1, KIR2DL2, RPS14, GFRA3, TUB, KIR3DL3, SPRING1, SCCPDH, TBCE, CFAP74, DKFZP434A062, CPLANE1, WIPF2, PRMT7, SLC9A5, C10orf95, IGHV5-78,
ADRA1A, MIEF1, CNDP2, GMEB2, ADARB1, UAP1L1, PPP1R37, ALPI, PAGR1, CRYGA, NPDC1, RPL11, TXK, UBE3C, ZSCAN12, BTD, EXOG, HFE, FCN2, ERBB2, NAGLU, COPS7A, IRX4, PYCR3, BAZ1B,
TAF4, SIRT7, C14ORF56, TSPAN9, CBFB, DES, TRGV5, F2RL3, MRTFA, NUP54, MKRN3, RAB35, FUT7, RPA2, DRG2, TPMT, RPL34, ISG20L2, DBNDD1, MTHFR, PPP2R3C, HERC3, BLVRA, SNX6, PCNA,
GOSR2, ATG10, LOC100506469, SLC5A4, HCFC1, CDK5R2, H2AC16, ABRAXAS2, DOK3, CSRP1, NFYB, PGLYRP1, ECE2, SLITRK2, TREX1, PLOD3, H4C1, MBD2, RPL36A, KALRN, PDLIM7, LMTK1, ZC3H3, RPL29, ZNF384

Gene list: RPS6KA1 knockdown 96h HEPG2
